Organism: Homo sapiens
Source: Enrichr library LINCS L1000 Chem Pert
Set type: genes differentially expressed after treatment with a drug or compound
Resource: https://clue.io/

Up-regulated or higher (57):
- AGL (amylo-alpha-1,6-glucosidase and 4-alpha-glucanotransferase)
- ANXA2P2 (annexin A2 pseudogene 2)
- AOX1 (aldehyde oxidase 1)
- APOF (apolipoprotein F)
- APOL3 (apolipoprotein L3)
- APOL5 (apolipoprotein L5)
- ARHGAP11A (Rho GTPase activating protein 11A)
- ARID1A (AT-rich interaction domain 1A)
- ATP5MG (ATP synthase membrane subunit g)
- BBLN (bublin coiled coil protein)
- BHMT2 (betaine--homocysteine S-methyltransferase 2)
- C1orf116 (chromosome 1 open reading frame 116)
- C1QBP (complement C1q binding protein)
- C2orf42 (chromosome 2 open reading frame 42)
- C5 (complement C5)
- CAPN9 (calpain 9)
- CD2BP2 (CD2 cytoplasmic tail binding protein 2)
- CD40 (CD40 molecule)
- CDH2 (cadherin 2)
- CFH (complement factor H)
- CHCHD7 (coiled-coil-helix-coiled-coil-helix domain containing 7)
- CLASP2 (cytoplasmic linker associated protein 2)
- COL18A1 (collagen type XVIII alpha 1 chain)
- CRCT1 (cysteine rich C-terminal 1)
- CREBL2 (cAMP responsive element binding protein like 2)
- CSF2RA (colony stimulating factor 2 receptor subunit alpha)
- CYP2B7P (cytochrome P450 family 2 subfamily B member 7, pseudogene)
- DGKD (diacylglycerol kinase delta)
- DNAJC22 (DnaJ heat shock protein family (Hsp40) member C22)
- EEF1D (eukaryotic translation elongation factor 1 delta)
- EIF2D (eukaryotic translation initiation factor 2D)
- EPHA3 (EPH receptor A3)
- ESR1 (estrogen receptor 1)
- FBXO24 (F-box protein 24)
- FXYD5 (FXYD domain containing ion transport regulator 5)
- GBE1 (1,4-alpha-glucan branching enzyme 1)
- GPR107 (G protein-coupled receptor 107)
- LIMCH1 (LIM and calponin homology domains 1)
- MBNL1 (muscleblind like splicing regulator 1)
- MTF2 (metal response element binding transcription factor 2)
- MTMR1 (myotubularin related protein 1)
- NFIB (nuclear factor I B)
- NOL3 (nucleolar protein 3)
- NQO2 (N-ribosyldihydronicotinamide:quinone dehydrogenase 2)
- NRSN2 (neurensin 2)
- ODR4 (odr-4 GPCR localization factor homolog)
- P4HA2 (prolyl 4-hydroxylase subunit alpha 2)
- PAGR1 (PAXIP1 associated glutamate rich protein 1)
- PRKCQ (protein kinase C theta)
- PWP1 (PWP1 homolog, endonuclein)
- RAD50 (RAD50 double strand break repair protein)
- RASGRF1 (Ras protein specific guanine nucleotide releasing factor 1)
- RFNG (RFNG O-fucosylpeptide 3-beta-N-acetylglucosaminyltransferase)
- SOX11 (SRY-box transcription factor 11)
- TAF1A (TATA-box binding protein associated factor, RNA polymerase I subunit A)
- TCP11L1 (t-complex 11 like 1)
- VCAM1 (vascular cell adhesion molecule 1)

Down-regulated or lower (61):
- ASIC2 (acid sensing ion channel subunit 2)
- CORIN (corin, serine peptidase)
- ACVR1B (activin A receptor type 1B)
- BRF2 (BRF2 general transcription factor IIIB subunit)
- FTSJ1 (FtsJ RNA 2'-O-methyltransferase 1)
- PTK2B (protein tyrosine kinase 2 beta)
- NMT1 (N-myristoyltransferase 1)
- CBS (cystathionine beta-synthase)
- CDK1 (cyclin dependent kinase 1)
- GNL3L (G protein nucleolar 3 like)
- CBLL1 (Cbl proto-oncogene like 1)
- MST1R (macrophage stimulating 1 receptor)
- GIPR (gastric inhibitory polypeptide receptor)
- L1TD1 (LINE1 type transposase domain containing 1)
- ARHGEF7 (Rho guanine nucleotide exchange factor 7)
- DNASE1L1 (deoxyribonuclease 1 like 1)
- CACNB1 (calcium voltage-gated channel auxiliary subunit beta 1)
- EMC7 (ER membrane protein complex subunit 7)
- HDLBP (high density lipoprotein binding protein)
- L1CAM (L1 cell adhesion molecule)
- CACNA1I (calcium voltage-gated channel subunit alpha1 I)
- TOP2A (DNA topoisomerase II alpha)
- GNAT1 (G protein subunit alpha transducin 1)
- ZMIZ1 (zinc finger MIZ-type containing 1)
- GAPDH (glyceraldehyde-3-phosphate dehydrogenase)
- FBXW10B (F-box and WD repeat domain containing 10B)
- KRT31 (keratin 31)
- ADAMTS8 (ADAM metallopeptidase with thrombospondin type 1 motif 8)
- ATF4 (activating transcription factor 4)
- DMP1 (dentin matrix acidic phosphoprotein 1)
- KCTD12 (potassium channel tetramerization domain containing 12)
- ABCC8 (ATP binding cassette subfamily C member 8)
- KAT8 (lysine acetyltransferase 8)
- EHMT1 (euchromatic histone lysine methyltransferase 1)
- ACAA2 (acetyl-CoA acyltransferase 2)
- GGCX (gamma-glutamyl carboxylase)
- CCL5 (C-C motif chemokine ligand 5)
- ATP6V1E1 (ATPase H+ transporting V1 subunit E1)
- DPF2 (double PHD fingers 2)
- PLEKHH3 (pleckstrin homology, MyTH4 and FERM domain containing H3)
- EIF3M (eukaryotic translation initiation factor 3 subunit M)
- GNPDA1 (glucosamine-6-phosphate deaminase 1)
- TCERG1 (transcription elongation regulator 1)
- PCLAF (PCNA clamp associated factor)
- ABCC6 (ATP binding cassette subfamily C member 6)
- APEH (acylaminoacyl-peptide hydrolase)
- ASS1 (argininosuccinate synthase 1)
- GATA3 (GATA binding protein 3)
- ATP5MG (ATP synthase membrane subunit g)
- FOXI1 (forkhead box I1)
- CCL17 (C-C motif chemokine ligand 17)
- KCNQ2 (potassium voltage-gated channel subfamily Q member 2)
- PTPN22 (protein tyrosine phosphatase non-receptor type 22)
- ACTN4 (actinin alpha 4)
- DPYSL4 (dihydropyrimidinase like 4)
- NOSIP (nitric oxide synthase interacting protein)
- SUB1 (SUB1 regulator of transcription)
- FAM149B1 (family with sequence similarity 149 member B1)
- RNPS1 (RNA binding protein with serine rich domain 1)
- KDM4B (lysine demethylase 4B)
- APOA1 (apolipoprotein A1)

Gene set: CPC014 HEPG2 6H-BRD-K50387473-10.0
